Organism: Homo sapiens
Source: CM4AI KOLF21J CRISPRi Gene Perturbation Atlas, Harmonizome

Up-regulated genes (256):
MMP10 TMEM45B CARD9 DCT RBM24 RPS18 GH2 TNFAIP8 HJV CYP4F12 SCIN SCLT1 TMED3 IL21R CD1C LECT2 TEX48 KLLN TMEM217 TPPP GDF9 MYL1 RABEPK EIF4E1B C1QL2
LDHAL6B RNF17 ZNF436 PRSS54 PLA2G4D DNASE1L2 ZNF257 CFHR3 SERPINC1 CA8 ATP5MG CCL17 MSLN KLHL6 MCHR1 KLK14 ARMCX4 PCDHGA2 CRYGA PAPOLB NOG MOS DDX6 DLX4 BCL10
PDCD1LG2 AKNAD1 TRPM8 STEAP4 ATP5ME FCER1G CDKN2C RPGRIP1 ABCG5 ABHD14A LGR5 PLA2G2A RMP64 USP7 FMOD TACR2 DLL4 LOC124902436 GGT5 PSMC4 C1orf141 ATP6V0D2 TMA7B BTNL8 MAB21L3
TAS2R13 RPS15 KISS1 SYCP2 PNMA5 MASP1 SULT1A4 ING5 NLRC3 MTX2 CYSLTR1 TSPAN16 PASD1 SPDYE6 SLC6A12 LTBR LGSN CARD16 ABI1 PDE6C ZNF804B UXT NIPSNAP3B MAP3K19 MTNAP1
GPR22 LRRC15 AIRE SAMD10 TMPRSS13 BRDT GBA3 GUCY2D ETV4 F2 WDSUB1 ASB10 APOBEC3A RNPS1 TG ANGPTL3 BEAN1 PCDHB6 CBLIF KCTD1 CEMP1 CEND1 WIPF3 CIROZ SPATA22
PRSS37 NKX6-2 SPDEF MRC1 GALNT14 PADI4 BRINP3 RP1 RPL39 P2RX1 GLIPR2 RAG1 PARP3 GREM1 ZNF331 PRSS36 OR2A12 BMP5 TMEM98 MAPK15 FMO1 ALOXE3 CFB SGK2 SAP18
CNTN6 ALDH8A1 MMP13 DENND6A METTL4 TBPL2 NDST4 MEIOSIN UBQLNL SLC38A3 POLDIP3 ICAM5 LRRC46 RPUSD1 PIK3IP1 PPIL6 C7orf57 MBLAC1 EIF4G3 FOLR3 RFPL3 DEPP1 LHX5 CLDN16 MSMP
ILF2 SAMD5 HSD17B13 VSIG10L2 ADSL GPR83 PGA5 STXBP6 PCDHA2 LRG1 PNLDC1 PTGDR BCO1 IL31RA TMEM156 CHRNB3 NDUFA10 RFTN2 XCR1 LOC124901449 WFDC13 CLTB LUZP4 KRT80 EHF
NHLRC3 NOBOX LHX2 OPTC RPL28 TMPRSS6 PTGES3 PATE2 GBP6 PRRT4 TOMM6 RPL7 GFI1 KIAA1191 SSX3 SERPINB4 SOCS4 CARD18 YWHAG UBE2O TEF COX7B LEP SPMIP10 RAF1
TNFRSF6B DHH FKBP11 FGL1 RBM15 PDIA2 ZNF726 TMPRSS7 CPLX4 S100Z LITAFD DCAF4L1 SLC46A2 CYP1A1 MARCHF3 SDCBP2 BCL2L15 NOL10 SLC5A2 HSPA6 RSPH10B CYP2E1 PRH2 NEU4 KCNK3
ENDOU AP1AR LPAR5 CLEC9A IRF2BP1 C1orf162

Silenced gene: LEUTX
